# CRCGN015_HEPG2_48H:M20

Organism: Homo sapiens
Source: Harmonizome dataset Carcinogenome Chemical Perturbation Carcinogenicity Signatures
Set type: small molecule perturbation
Association: gene-small molecule perturbation associations by differential expression of gene following small molecule perturbation
Measurement: gene expression by L1000 assay

mestranol 32.62 um perturbation at 48 h in HEPG2 (Carcinogenome)

Increased expression (9):
- WDR7 (WD repeat domain 7)
- DNMT3A (DNA methyltransferase 3 alpha)
- IPO13 (importin 13)
- AKT1 (AKT serine/threonine kinase 1)
- CASP2 (caspase 2)
- CLPX (caseinolytic mitochondrial matrix peptidase chaperone subunit X)
- KIFBP (kinesin family binding protein)
- RAB11FIP2 (RAB11 family interacting protein 2)
- USP9Y (ubiquitin specific peptidase 9 Y-linked)

Decreased expression (3):
- TM9SF3 (transmembrane 9 superfamily member 3)
- AGL (amylo-alpha-1,6-glucosidase and 4-alpha-glucanotransferase)
- ADGRE5 (adhesion G protein-coupled receptor E5)
